Gene list: Vinblastine (sulfate)_HT-29
Species: Homo sapiens
Database: Harmonizome dataset Tahoe Therapeutics Tahoe 100M Perturbation Atlas
Description: Vinblastine (sulfate) perturbation in HT-29 cell line (Tahoe Therapeutics)
Set type: drug perturbation
Association: gene-drug perturbation associations by differential expression of gene following drug perturbation
Measurement: gene expression by RNA-seq

Increased expression (100):
- EXT1 (exostosin glycosyltransferase 1)
- ABTB2 (ankyrin repeat and BTB domain containing 2)
- LMO7 (LIM domain 7)
- TNFRSF21 (TNF receptor superfamily member 21)
- HSP90B1 (heat shock protein 90 beta family member 1)
- LAMA4 (laminin subunit alpha 4)
- ADARB1 (adenosine deaminase RNA specific B1)
- SMAD3 (SMAD family member 3)
- HNRNPA2B1 (heterogeneous nuclear ribonucleoprotein A2/B1)
- INTS6 (integrator complex subunit 6)
- CYP3A5 (cytochrome P450 family 3 subfamily A member 5)
- HSP90AA1 (heat shock protein 90 alpha family class A member 1)
- ZSWIM6 (zinc finger SWIM-type containing 6)
- PRR5L (proline rich 5 like)
- CCNYL1 (cyclin Y like 1)
- FAT1 (FAT atypical cadherin 1)
- PLK2 (polo like kinase 2)
- ATP1B1 (ATPase Na+/K+ transporting subunit beta 1)
- PDLIM5 (PDZ and LIM domain 5)
- SGMS2 (sphingomyelin synthase 2)
- DNAJC3 (DnaJ heat shock protein family (Hsp40) member C3)
- HSPA5 (heat shock protein family A (Hsp70) member 5)
- POF1B (POF1B actin binding protein)
- PDIA4 (protein disulfide isomerase family A member 4)
- HMGB2 (high mobility group box 2)
- NFAT5 (nuclear factor of activated T cells 5)
- CTBP2 (C-terminal binding protein 2)
- PITPNC1 (phosphatidylinositol transfer protein cytoplasmic 1)
- CENPF (centromere protein F)
- NCEH1 (neutral cholesterol ester hydrolase 1)
- ARHGAP29 (Rho GTPase activating protein 29)
- MKI67 (marker of proliferation Ki-67)
- SAMD4A (sterile alpha motif domain containing 4A)
- GAREM1 (GRB2 associated regulator of MAPK1 subtype 1)
- SERINC5 (serine incorporator 5)
- ECT2 (epithelial cell transforming 2)
- ARHGAP23 (Rho GTPase activating protein 23)
- SMC4 (structural maintenance of chromosomes 4)
- ST3GAL1 (ST3 beta-galactoside alpha-2,3-sialyltransferase 1)
- AREG (amphiregulin)
- HIVEP1 (HIVEP zinc finger 1)
- ASPM (assembly factor for spindle microtubules)
- WWOX (WW domain containing oxidoreductase)
- MMP7 (matrix metallopeptidase 7)
- EEPD1 (endonuclease/exonuclease/phosphatase family domain containing 1)
- EMP1 (epithelial membrane protein 1)
- NEDD4L (NEDD4 like E3 ubiquitin protein ligase)
- KRT20 (keratin 20)
- HOMER1 (homer scaffold protein 1)
- PDIA3 (protein disulfide isomerase family A member 3)
- MYH14 (myosin heavy chain 14)
- PLEKHA6 (pleckstrin homology domain containing A6)
- ARHGEF28 (Rho guanine nucleotide exchange factor 28)
- VCL (vinculin)
- DUSP16 (dual specificity phosphatase 16)
- KLF5 (KLF transcription factor 5)
- RRM2 (ribonucleotide reductase regulatory subunit M2)
- TOP2A (DNA topoisomerase II alpha)
- LARP1B (La ribonucleoprotein 1B)
- CD55 (CD55 molecule (Cromer blood group))
- HIVEP2 (HIVEP zinc finger 2)
- FAM107B (family with sequence similarity 107 member B)
- UTRN (utrophin)
- KITLG (KIT ligand)
- TJP1 (tight junction protein 1)
- EFNB2 (ephrin B2)
- SMC1A (structural maintenance of chromosomes 1A)
- RBMS2 (RNA binding motif single stranded interacting protein 2)
- PDE10A (phosphodiesterase 10A)
- SPTAN1 (spectrin alpha, non-erythrocytic 1)
- SEMA4A (semaphorin 4A)
- HMGB1 (high mobility group box 1)
- CAPN8 (calpain 8)
- ITPRID2 (ITPR interacting domain containing 2)
- HSD17B2 (hydroxysteroid 17-beta dehydrogenase 2)
- SLC9A1 (solute carrier family 9 member A1)
- HSPA8 (heat shock protein family A (Hsp70) member 8)
- RCOR1 (REST corepressor 1)
- ARHGAP32 (Rho GTPase activating protein 32)
- SERTAD2 (SERTA domain containing 2)
- ERN1 (endoplasmic reticulum to nucleus signaling 1)
- BRIP1 (BRCA1 interacting DNA helicase 1)
- CLPTM1L (CLPTM1 like)
- CENPE (centromere protein E)
- CLIC5 (CLIC family member 5)
- MARCHF3 (membrane associated ring-CH-type finger 3)
- KRT18 (keratin 18)
- TLE4 (TLE family member 4, transcriptional corepressor)
- CRIM1 (cysteine rich transmembrane BMP regulator 1)
- GALNT14 (polypeptide N-acetylgalactosaminyltransferase 14)
- TUFT1 (tuftelin 1)
- PDZD8 (PDZ domain containing 8)
- NMUR2 (neuromedin U receptor 2)
- ADGRG6 (adhesion G protein-coupled receptor G6)
- TENM1 (teneurin transmembrane protein 1)
- NABP1 (nucleic acid binding protein 1)
- NUCB2 (nucleobindin 2)
- AGR2 (anterior gradient 2, protein disulphide isomerase family member)
- TBC1D8 (TBC1 domain family member 8)
- SEL1L (SEL1L adaptor subunit of SYVN1 ubiquitin ligase)

Decreased expression (100):
NDRG1 FTL TXNRD1 TMSB10 FTH1 SCD PABPC1 ITPKC PLAUR RPS6 GAPDH GCLC RPLP1 NAMPT FRY RPS19 RPL35A S100A6 RPL23 PTMA ACTN4 EZR GARS1 ANXA2 B2M
RPLP2 ZNF292 SAMD12 ACTG1 TMC5 LOC102724023 PGK1 AGAP1 RTN4 NECTIN2 PTPN12 JMJD1C WASF2 RPS21 TPT1 PTK2 PAN3 ELF3 UBE2D3 NF1 ZBTB20 B4GALT5 KMT2C KLF6 PATJ
EGR1 CTNND1 SMURF1 ERO1A RPS13 LOC112694756 RPL34 ST14 PRRC2C JUP TNFRSF10B DST TAX1BP1 LRRFIP1 AKAP13 GOLGA4 MAL2 SBF2 NSMCE2 KRT17 P4HA1 GCC2 N4BP2L2 EIF1 YWHAZ
ZMYND8 HMGCS1 RBM39 HMGA1 SPINT2 STK24 PARP4 ITGB1 RPS11 BIRC6 TMEM41B SLC7A11 CD2AP GMDS RPL28 TAF1D LMNA S100P PICALM CCNL1 PIAS1 CLDN4 MUC5AC ZFAND3 RPS16
